Organism: Homo sapiens
Source: Enrichr library LINCS L1000 Chem Pert
Set type: genes differentially expressed after treatment with a drug or compound
Resource: https://clue.io/

Up-regulated or higher (122):
AASS ABCF2 ACOX3 ACVRL1 AIPL1 AKR1B1 AKT1 ALDH3A1 ALDH3A2 AMDHD2 APBB2 ARHGAP28 ARID4B ASIC2 ATP5PF ATPAF2 ATRX BABAM2 BAG4 BBOX1 BEX4 BTN2A2 C11orf71 C1orf116 C6orf62
CACNA1G CARMIL1 CASP6 CCDC59 CCND2 CD36 CD6 CD84 CD8B CENPM CEP104 CHD1L CHMP5 CISD1 CLSPN COL2A1 CPB2 CUL4B CYLC1 CYP1A2 DAP DDX60 DLX5 DTNB DYSF
EED ELAC2 ELF5 EPS8 ESR1 F7 GPR22 GSTM1 GYG2 GYS1 H2BC4 HCRT HEMK1 HNRNPH2 HTR3A IL16 IPO13 ITGB2 ITGB3 JADE2 JPT2 KCNJ12 KERA KIF5C KRT31
LOXL1 LRP3 MIR9-1HG NALF2 NIPSNAP1 NPBWR2 NR1H2 NR2F6 NR4A2 NUDT21 OGFRL1 P4HTM PKP3 PLP1 PLS3 PLSCR2 PLSCR4 PLXNA1 PLXNB2 PMP22 PMPCA PNLIPRP2 PNP PPIL2 PRCP
PRDM2 PSIP1 PTK2B PTMA PXN RAB3GAP2 RAD50 RARB RFX1 RHOV RNASEH2A SLC29A1 SLC38A7 SMIM8 SSTR3 ST3GAL6 TAF1A TARBP1 TMEM97 UBQLN2 UGCG ZC3H7B

Down-regulated or lower (135):
ABCC2, ABCC5, ABCD3, ABHD2, ACO2, ACSF2, ADD3, ADH5, ADK, ADO, AGGF1, ALOX5AP, AMIGO2, ANKRD2, AOX1, APOBEC3G, AQP7, ASAP3, ASB4, ASB8, ASPN, ASRGL1, ATP6V0E1, AURKA, B4GALT4,
BCKDK, BCL10, BIRC3, BMP7, BRD3OS, C3, CALM1, CARD10, CASP1, CASQ2, CBFA2T2, CCDC144A, CCNA2, CD164, CD40, CDHR1, CDK5RAP3, CDKL3, CENPC, CHN2, CHPF2, CIZ1, CLEC11A, CLEC16A, CLINT1,
CLSTN1, CLTA, COLGALT2, COPB2, CSNK2A1, CSPG4, CSTF2T, CTNNAL1, CTSD, CYLD, DHRS2, DLGAP1, DLGAP4, DPY19L2P2, EBLN2, EHD1, EID1, EML3, EPN2, ESR1, FAM135A, FOXO4, FRMPD4, FZD1, FZD9,
GNG13, GNPDA1, GP2, GPX3, GUF1, H2BC8, HCRTR2, HFE, HOXB8, HOXD10, HSPA13, IGFBP2, IGFBP3, IL17RB, IL22RA1, ITGB4, JMJD7, KIAA0894, KNOP1, KXD1, LGALS4, LYRM1, MAP2K2, MARS1, MFSD1,
MVB12B, NOTCH1, NPM1, NPM3, NR2E3, NRF1, NRSN2, NRTN, NRXN2, NTRK2, NUP133, NUP62, PDIA6, PIGF, PLK1, PLS1, PPP2R5A, PPP2R5D, PRKCI, RAB11B, RASSF2, RBM15B, RFC2, RRP8, SEC63,
SHTN1, SLC19A4P, SMYD3, SNCA, SNHG20, SYNRG, TAPBPL, TBC1D9, TES, TM4SF1

Set: CPC017 SKB 24H-cycloheximide-10.0
